Gene set: HCN3 knockdown 96h HA1E
Species: Homo sapiens
Database: Enrichr library L1000 Kinase and GPCR Perturbations
Set type: genes differentially expressed after knockdown, knockout, mutation or overexpression of the named gene
Resource: https://clue.io/

Up-regulated or higher (300):
MOGAT2, MTSS2, TRMT1L, KAT5, RBM10, KCNC2, ERG, TTLL5, ZSCAN5A, RTEL1, GABRB1, TRMT2A, KIAA0586, ZBTB7C, ACOX1, KCNK13, DGKE, EXD3, GDI2, PDCD6, GPR135, HCP5, RAB35, ELL, CD80,
NDUFB6, CSTF1, SERPINB3, SLC6A9, ZNF75D, CCT4, CCNP, CEBPE, ATF7IP2, IKBKG, CRYGD, BMS1, UBXN1, RNF17, ENOPH1, TPRA1, MMS19, GOLGA8G, BRMS1, CCIN, GOLGA5, ASPSCR1, ZNF280B, DNPH1, CDH4,
MTX2, ACKR5, CSTA, SLC31A2, THAP3, ZBP1, FUT5, DNASE2, SIGLEC8, BAG5, GLP1R, MUC6, INCENP, LUZP2, XRCC6, KIAA0087, IDH2, ANGPT4, FABP2, FADS3, ECT2, LILRA1, ZFHX2, NCAPH2, ELP1,
MCTS1, TNIP2, LGI1, GHSR, TUBGCP2, LAMA1, S100A6, ATP2B3, ADM2, CLXN, RTRAF, TIMM10B, MBP, CCT8L2, GDF11, RPL7, TAFAZZIN, MLLT1, OPRD1, GJB1, WDR46, GBX2, VPS53, RAB33A, FSTL4,
MATK, TEX13B, MAP2K7, ZZEF1, TMEM123, LOC284244, GNAT1, MORN1, PLP1, NEUROG3, FAM76A, KIAA0485, ZNF84, HS6ST1, RPL23AP7, GDNF, CHMP7, PPIP5K1, CBFA2T2, DYRK1A, ETAA1, HTR7, THNSL1, LIG1, NEU2,
RBMXL2, SERPINB4, HES2, TRBC2, HMGN5, BEGAIN, B9D1, SP140L, UGT2A3, EDRF1, EPCIP, NR5A1, SCN2B, TNFRSF10D, HMHB1, EFNA2, DGKQ, LOC100130354, KDM3A, FKBP15, RBBP6, USP7, DTNA, STX6, TBC1D10B,
PDIA2, BTN2A3P, TOR1B, WDR3, PGS1, PPP2R2D, LOC100294145, ZNF668, NPEPL1, KNL1, ZNF45, SNRNP200, AVP, FAM204A, DEFA6, IFNA6, AAK1, ZMYND10, EPO, FOXD3, RNF32, TLR5, TUBAL3, CTNNA3, TLX3,
RPIA, CCNK, MAPKBP1, WAC, LOC100129250, ICAM5, BFAR, DNAI2, AVPR1B, PHYH, DOC2B, TAOK3, USP18, CLEC16A, CHRNA2, IGLV6-57, LARP1, SEPHS1, ABHD10, MAX, TSKS, MTNAP1, LPAR4, PICK1, PPARA,
ADRA2C, HYDIN, STAG2, CETN2, CCDC106, EHF, TESPA1, UXT, KCNJ3, LOC441204, ZNF227, ERH, CCDC85B, OR7C1, LMF2, LOC100170939, DHODH, SMC2, OTUD4, HCG9, IL26, P2RX3, GJB3, BTG4, BCL2L10,
GK3, ADGB, CACNA1B, MAML3, APOL2, POLR3D, TSGA10, CALY, KIN, NTN3, NOP14, ZNF473, TBL3, SNRPA, MYO7A, PLEKHH3, ADAM18, BMP3, SLC10A3, STAU1, BTN2A1, ZNF143, SH2B1, GK, SCRN3,
CCN3, AVPR1A, SIRT5, HOXA3, RANGAP1, GCG, ACTR3, PPIAL4A, CLDN11, CXCR6, TONSL, PRKCQ, DOCK5, B4GALT6, BCO1, ABRAXAS2, SLC35A2, CPNE1, FAAP24, LIN7C, GRIN1, OTULINL, NDST2, CACNA1I, MCF2,
PIK3CG, CMKLR2, GFER, RPL18, PLK3, MAPK4, PTPRS, PIN1P1, GNG13, MAP3K20, PNLIP, TRMT61A, RREB1, PKNOX1, OMP, CACNA1F, FDXR, CD5L, ZBED8, PSTPIP1, ZNF225, CEP83, RAD51B, TMSB4Y, WDR74

Down-regulated or lower (300):
RPL9, POLR1F, RBMY2FP, LARGE1, DRICH1, ATP9B, STAMBPL1, DDAH2, DENND5B, FGF16, POLR3K, ZNF813, SETD2, ARHGEF10L, CEP68, PIK3R5, TTPA, GJD2, OLFML3, TOPBP1, EXOG, NDUFB2, GMEB1, HLA-DRB6, CCDC177,
RPS20, HOXC5, MPZL2, ZBTB5, DDX51, PHLDA2, LRFN3, THSD4, ORAI2, CBY1, PPP1R17, AQP6, MRPS18A, PSMB6, EPB41L5, ZNF667, HELLS, CYP4A22, SHBG, TRAPPC3, MYL9, CRMP1, RASL12, BTD, EXTL1,
KCNG1, FBXO9, TRPC3, PBX2, FKBP6, RARRES1, NOVA2, POU3F1, CDC25A, SLCO2A1, COPS7B, TADA3, RUNX2, NUP88, FCRL2, OCLM, HMGB1, NRG1, SMARCD1, CNNM1, TRAIP, RGS6, ETV6, FZD2, CDH20,
CHRNA1, CALCR, ZNF532, LOC100507284, PPP1R10, MED27, OR2H1, TMCO6, ADAM5, TEX41, RPL30, TAGLN3, PRR14, KCNAB1, TXNRD2, AOC3, HSD17B3, BID, GLI1, ARMC9, EFS, OR7A17, PAFAH2, DIS3, SLFN12,
PELP1, ASB1, H2AP, PI4K2A, LYPLA2P1, HTR3B, YIPF4, FAT1, SCN7A, CHRNE, DISC1, TCP11L1, PCDH1, SLC35C1, CCND1, PLEKHA2, STXBP6, RNF111, WWP2, COL4A1, GFM1, PRSS8, SMO, DLGAP4, GRIA4,
ELAC1, AMT, GATAD2A, CHRM4, EDAR, PKNOX2, CBX5, OR2F1, KHSRP, TOP3A, NHLH1, EPB41L4B, FOXN3-AS2, MKRN1, DMD, MAN2B2, FOXC2, GJA1, OSGIN2, ASIC2, EIF4G3, SCIN, ITPKC, ELAC2, FLRT3,
RPL23A, CDKL2, EMC3, ENTPD5, DIAPH3, SPRING1, GLA, SNX27, INTS14, CDK5R1, NDUFA7, SELP, MAP1S, KCNJ14, KRT85, HAUS6, AKAP6, NLGN4Y, PRSS22, CYP7B1, EMCN, LYN, ACKR2, OR1F2P, MAGEL2,
CDKN2A, RPS4X, DNM1, OTUD3, GSTT4, MYBBP1A, RPS18, WWC2, NFATC2IP, HOXC13, SERPINB7, RPGRIP1L, LIN7B, TPM1, AZGP1P1, SLC5A5, CLASP1, MS4A1, OCA2, CD44, HGC6.3, QPCTL, NACA, GNAS, DRD2,
ZNF79, DHX40, EEF1AKMT3, BMPR2, SORCS3, NKAPD1, ASH1L, ADGRB3, SMAD9, CLCN4, RAB7A, HTR1A, LOC100507164, NEUROD4, TEAD1, CNGB3, TUBB2B, EIF5, CHRM5, SLC2A11, NDUFAF7, TRMT9B, LIMS2, DDAH1, EHD1,
CDC14A, KLHL11, WFS1, NEUROG2, XPO4, SSTR1, RPL41, NCR1, CARM1, ATG16L1, NOP14-AS1, COX10, CDC23, GREB1L, HAUS5, SH3PXD2A, PRDM13, TUBGCP4, TAF9, TTC21B, HEMK2, THOP1, TCP10L3, SMUG1, EMC1,
OAZ3, ZNF609, TMEM80, CEMP1, SIRAL2, RPS15A, AGL, TBX6, CCNT1, RPL32, BARX2, CBX8, CENPO, RPL13A, RRAGB, ERBB2, CAMSAP1, RPS27, DLGAP1, HTR3A, OPLAH, PLS1, SPTBN2, ZNF205, ZNF234,
ANXA2P3, ESD, USH1C, CSNK2B, TBC1D1, KIFC3, SLC24A2, CABP5, ALOX12P2, FAM131B, OS9, TAB1, EDC3, NEK3, CTF1, HRH1, PRPF18, DNAJC9, DUOX1, REL, VAPA, DCP1A, ALG8, ESR1, COL19A1
